Gene list: CPC011 VCAP 24H-methyltestosterone-10.0
Species: Homo sapiens
Database: Enrichr library LINCS L1000 Chem Pert
Set type: genes differentially expressed after treatment with a drug or compound
Resource: https://clue.io/

Up-regulated or higher (147):
AAGAB ABI2 ABL1 ACSBG1 ADAMTS7 ADCYAP1 ADH5 AKR1C2 ALOX5AP AMDHD2 ANKRA2 AP3D1 APBA1 APBB2 APMAP APOE ARFIP1 ARHGAP12 ARHGEF3 ARID5B ARIH1 ASPN ATF7IP ATP2B1 ATRX
BAIAP2 BRD3OS BTD BTG3 BUB1 C1orf35 C1QA C2CD3 C4BPB C5 C6orf47 CA12 CACNA1D CACNA2D2 CCDC144A CCDC47 CCHCR1 CCL18 CCR1 CD84 CDKL1 CEBPD CFAP45 CFH CHEK1
CHEK2 CIB2 CLCN7 COL4A3 COLEC10 CRISP1 CTDSP2 CTSS CXCL11 CYP51A1 DCTD DDIT4 DIMT1 DIO3 DMWD DNASE1L3 DNMT3L DOCK6 DPT DR1 DTX3 DYNLL1 ECHS1 EDEM3 EIF3M
ENTREP3 EOLA1 EPN2 EPS15 EPS8L1 ETV2 EZH1 FAM168B FAM53C FCAR FN1 GABBR1 GCFC2 GFAP GLP1R GLRX5 GLS GPATCH2L GPR161 GRIK1 GRM7 GSTZ1 HCRTR2 HDAC1 HEXA
HLF HNRNPDL HNRNPH2 HPRT1 IDUA IFNA2 IGHM JPT2 KATNA1 KLF9 KLHDC2 LEPROTL1 LGI1 LSM14A LYRM1 MARS1 ME2 MFSD1 MNAT1 MOG NCK2 NOL3 NOTCH1 NPRL3 NUP210
P2RY13 PHGDH PIK3R3 PLS1 PPP1R14B PRB1 PRKAG2 PROS1 PTGES PTPN2 PTPRB RAB3GAP2 RAD54L2 RASGRF1 RETREG2 SIRT3 SORBS3 SOS2 TKFC TM4SF1 TRAPPC6A WSB1

Down-regulated or lower (187):
AASDHPPT ACRV1 ACTN4 ADAM22 ADCY1 ADGRE3 ADH1B ADI1 ADM ADSS2 AGGF1 AKR1C1 AKT1 ALDH18A1 AMBRA1 AMD1 AMH ANGPTL4 ANKHD1 ANO10 ANXA2P3 AP1S1 AP2B1 APBA3 APOF
APRT ARF1 ARL1 ARL4A ARL6IP4 ARMCX5 ATG2B ATP2C1 ATP6V1D ATP7A ATP8B2 AURKA B3GALT4 BCAP29 BCL6 BCL7A C6 C7 CABIN1 CACNG1 CACNG2 CAMLG CAMSAP1 CAPN2 CAPZB
CARD8 CASKIN2 CCNC CCNH CDHR5 CDK19 CDKN2D CDV3 CES1 CES3 CETN3 CHD9 CHML CHRNA2 CHRNA4 CHST3 CIAO3 CLCA1 CLK2 CLK4 CNGB3 CNOT4 COASY COBLL1 COMMD4
COPB2 COX6B1 CPLANE1 CTTN DBT DCTN3 DDR2 DDX17 DHODH DHRS7B DLGAP1 DNAJB12 DOCK5 DTNA DUSP3 EED EFCAB14 EFHC1 EHF EID1 EIF4EBP1 ELOVL1 ENTPD4 EPRS1 ERP44
ETFB EXOC7 EXOSC4 FAM149A FAN1 FASTKD2 FHL1 FKBP4 FN1 FOLH1 FOLR1 FOLR3 FXYD7 FZR1 GABRG2 GABRR2 GAL3ST1 GART GATA2 GGA3 GM2A GNA11 GNAI1 GPX1 GRN
GUCY1A2 H2AC4 H2AC6 HAUS6 HAUS7 HGF HGFAC HLA-DPA1 HLA-DRA HNRNPL HPCA HPGDS HS6ST1 HSPA1A HTR2C HTR3A IKBKE INPP1 INPP5B IPO7 LINC00652 LPGAT1 MACF1 MAPRE3 MYL9
NOLC1 NPHS2 NPR2 NRIP2 NRIP3 OGFOD3 PAFAH1B3 PHC1 PLEKHH3 POU4F2 PRDM2 PRKACA PRPF18 PSMG1 RAB5IF RBM6 RETREG1 SHB SLF2 SMNDC1 SPTAN1 STK17A TCEA2 TENT4A TGFBR2
TIMM10B TIMM9 TJP1 TPD52L2 TRAPPC13 TSLIG2 UBE3B UBE3C VPS72 WEE1 ZBTB3 ZMYM2
